Organism: Homo sapiens
Source: Harmonizome dataset CM4AI KOLF21J CRISPRi Gene Perturbation Atlas
Set type: gene perturbation
Association: gene-gene perturbation associations by differential expression of gene A following perturbation of gene B
Measurement: gene expression by RNA-seq

Increased expression (305):
MS4A12, TRPM2, AMIGO1, SLC5A9, CTRB1, HSD11B1, DNAJC5G, LY96, IL11RA, PPEF1, TSPAN8, SP100, HNF1A, F7, PRSS54, TTPA, OASL, SVEP1, NFIX, TEX29, LRRTM2, GRM2, PCDHGA12, GSTT2B, SAMD5,
EIF3CL, CALHM2, MSLN, MYEOV, ABLIM3, GJC2, CFAP141, OPRL1, NOL3, LILRB3, NUGGC, TM4SF1, HES3, PAX5, CES5A, CCNB3, OSGIN1, KCNJ9, CXorf65, RASSF10, OR10A2, KCNMB3, TRIM73, RFPL2, MYO1G,
OR4D9, CHRNB2, TPPP, THEMIS, SLC22A9, NR4A3, CLCF1, SCIN, WFDC11, LGALS2, PTGS2, PRDM12, C16orf89, POSTN, ADAMTSL5, OR1L8, SPP2, MUC22, OCSTAMP, DPPA3, LONRF2, TMEM121, TRPV3, CD160, LOC124900192,
C2orf72, GLP1R, STMN4, SMLR1, NEURL2, WEE2, UGT2B4, ZNF705D, DYNLRB2, RNF186, ASIC5, CCN3, HTD2, KASH5, SPATA31F3, CIMIP4, LY6S, SPEGNB, KIF1C-AS1, NOTCH2NLB, ZNF593OS, H3C14, EZHIP, DEFB131B, RNF227,
ZAR1L, OPN5, P2RY2, FGF21, SLC5A1, ZNF503, SLC26A1, PI16, ZNF208, BSND, ASPDH, IL22RA1, AKR1C2, SLC22A14, CAPN14, TRIM60, ARMS2, GLP2R, C1QL2, MIP, AWAT1, SCRT2, GOLGA7B, LRIT3, MEOX1,
MAL, MAG, MUC6, C5orf46, CLEC4D, CST1, CHRNA6, CSTA, SVOP, OR56A4, MR1, ITGAM, PCDHGB4, APOB, MBOAT4, IL9R, CFP, MORC1, TIGIT, ITGB2, TH, ZC3H12D, CHRNA1, DQX1, MAB21L1,
TDRD10, SLC52A1, GML, GABRR2, KLF4, CCDC27, ZCCHC12, LCN9, LRRK2, C8orf89, CXCR5, C11orf96, COL6A5, KCNS1, KLK4, KLHL1, ZNF479, CCNA1, SLC25A31, PHGR1, SLC51B, RAB6C, PCDHAC1, ABCD2, LY6G5C,
IFNK, CCDC179, DKK1, OR10G3, ZPLD1, DRC7, MMP12, NKPD1, GPR17, ALDH3A1, RHAG, CSF1R, IBSP, TSPAN32, CLCA4, GLRB, ECM1, NR5A1, MOS, TFCP2L1, RTP1, CBR3, CMTM2, SHARPIN, SMIM18,
TYK2, VSIG10, SLC25A20, FASN, ATF7, KIAA0825, ATXN7L2, PLPP2, SNCG, PIGK, SOHLH2, SHROOM3, BUB1, PDK3, IKBKG, CTCFL, MATN4, TMEM223, SLC12A1, TATDN3, BTK, GSTM2, MYO1H, ERAS, MAT1A,
COL4A1, COPRS, SERPINB6, ZSCAN10, SLC25A19, PF4, ZNF792, BRICD5, FAM240C, TMEM179B, ARSL, SERINC5, SACK1B, PHACTR2, ERLIN2, ITGB1BP2, CACNG2, CNMD, PDYN, AIPL1, PKM, FOXN2, LDB2, MFSD11, FAM124B,
ZNF672, CILK1, MARCHF1, RSRC1, TOMM40L, HDDC3, SASH1, SUMF2, FAM219B, CES4A, BOLA1, NELFCD, PEX19, SCN4B, PKP4, RASGRP2, PABPC1, CHRM2, ANKRD16, CNIH1, RFC1, SET, NOL10, AP4E1, TUFT1,
RFXAP, ZNF555, NRBF2, CEP85, ZBTB8A, PNRC2, STK11IP, PFKL, UNC5A, CLIP2, PPP4R2, NOP58, CFLAR, USE1, SYF2, NAA15, ZNF490, ZNF497, FSIP2, ZDHHC2, RESF1, PSMD7, TAP1, KIF16B, UNC13B,
TMEM145, TRERF1, NTF4, NXPH1, MIGA1

Decreased expression (144):
- TMEM233 (transmembrane protein 233)
- ATG9B (autophagy related 9B)
- MYO18B (myosin XVIIIB)
- HAS1 (hyaluronan synthase 1)
- SFTPD (surfactant protein D)
- H2BC8 (H2B clustered histone 8)
- CYP4A22 (cytochrome P450 family 4 subfamily A member 22)
- C2CD2L (C2CD2 like)
- CD68 (CD68 molecule)
- AJM1 (apical junction component 1 homolog)
- NAT16 (N-acetyltransferase 16 (putative))
- CLPSL1 (colipase like 1)
- ABHD1 (abhydrolase domain containing 1)
- DUSP26 (dual specificity phosphatase 26)
- CCDC152 (coiled-coil domain containing 152)
- FNDC1 (fibronectin type III domain containing 1)
- THRSP (thyroid hormone responsive)
- FBLN7 (fibulin 7)
- OTOF (otoferlin)
- RIPK4 (receptor interacting serine/threonine kinase 4)
- C20orf203 (chromosome 20 open reading frame 203)
- FAM131C (family with sequence similarity 131 member C)
- LEF1 (lymphoid enhancer binding factor 1)
- ZNF773 (zinc finger protein 773)
- SP140 (SP140 nuclear body protein)
- ZSWIM3 (zinc finger SWIM-type containing 3)
- GABRB2 (gamma-aminobutyric acid type A receptor subunit beta2)
- ELF4 (E74 like ETS transcription factor 4)
- WNT3A (Wnt family member 3A)
- ASPA (aspartoacylase)
- GFI1B (growth factor independent 1B transcriptional repressor)
- ZFP92 (ZFP92 zinc finger protein)
- NACA2 (nascent polypeptide associated complex subunit alpha 2)
- LRRC3 (leucine rich repeat containing 3)
- GTF2A1L (general transcription factor IIA subunit 1 like)
- IFRD1 (interferon related developmental regulator 1)
- SLC31A2 (solute carrier family 31 member 2)
- ADAP1 (ArfGAP with dual PH domains 1)
- LYG1 (lysozyme g1)
- SPINK2 (serine peptidase inhibitor Kazal type 2)
- ADPRM (ADP-ribose/CDP-alcohol diphosphatase, manganese dependent)
- MCTP1 (multiple C2 and transmembrane domain containing 1)
- ZFAT (zinc finger and AT-hook domain containing)
- CCDC73 (coiled-coil domain containing 73)
- OXCT1 (3-oxoacid CoA-transferase 1)
- CHD3 (chromodomain helicase DNA binding protein 3)
- DENR (density regulated re-initiation and release factor)
- SORBS2 (sorbin and SH3 domain containing 2)
- STXBP5 (syntaxin binding protein 5)
- NPC2 (NPC intracellular cholesterol transporter 2)
- DUSP6 (dual specificity phosphatase 6)
- INSC (INSC spindle orientation adaptor protein)
- LASP1 (LIM and SH3 protein 1)
- CDPF1 (cysteine rich DPF motif domain containing 1)
- GABPB1 (GA binding protein transcription factor subunit beta 1)
- FGF13 (fibroblast growth factor 13)
- MBIP (MAP3K12 binding inhibitory protein 1)
- CCDC102A (coiled-coil domain containing 102A)
- ASIC1 (acid sensing ion channel subunit 1)
- IFI27 (interferon alpha inducible protein 27)
- SHD (Src homology 2 domain containing transforming protein D)
- OLFM3 (olfactomedin 3)
- TMEM190 (transmembrane protein 190)
- PSMD3 (proteasome 26S subunit, non-ATPase 3)
- SLC46A1 (solute carrier family 46 member 1)
- ENPP3 (ectonucleotide pyrophosphatase/phosphodiesterase 3)
- RASL11A (RAS like family 11 member A)
- ERI3 (ERI1 exoribonuclease family member 3)
- AGO3 (argonaute RISC catalytic component 3)
- TCF7L1 (transcription factor 7 like 1)
- CNPY2 (canopy FGF signaling regulator 2)
- SF3B6 (splicing factor 3b subunit 6)
- CCT8 (chaperonin containing TCP1 subunit 8)
- ATP9A (ATPase phospholipid transporting 9A)
- RHOA (ras homolog family member A)
- TOMM34 (translocase of outer mitochondrial membrane 34)
- RALY (RALY heterogeneous nuclear ribonucleoprotein)
- ASIC2 (acid sensing ion channel subunit 2)
- RETREG2 (reticulophagy regulator family member 2)
- CPT1C (carnitine palmitoyltransferase 1C)
- DDX60L (DExD/H-box 60 like)
- ZNF521 (zinc finger protein 521)
- CMTM7 (CKLF like MARVEL transmembrane domain containing 7)
- PRR19 (proline rich 19)
- PKLR (pyruvate kinase L/R)
- SF1 (splicing factor 1)
- ACTN4 (actinin alpha 4)
- PRKAB2 (protein kinase AMP-activated non-catalytic subunit beta 2)
- PELI3 (pellino E3 ubiquitin protein ligase family member 3)
- GYS1 (glycogen synthase 1)
- FNBP1 (formin binding protein 1)
- TIGD2 (tigger transposable element derived 2)
- RSPH14 (radial spoke head 14 homolog)
- HTR1A (5-hydroxytryptamine receptor 1A)
- ITPRIP (inositol 1,4,5-trisphosphate receptor interacting protein)
- AHRR (aryl hydrocarbon receptor repressor)
- SPATA20 (spermatogenesis associated 20)
- JHY (junctional cadherin complex regulator)
- CCNP (cyclin P)
- PTPN6 (protein tyrosine phosphatase non-receptor type 6)
- ATP5MG (ATP synthase membrane subunit g)
- PSMB7 (proteasome 20S subunit beta 7)
- BAG6 (BAG cochaperone 6)
- SUPT20H (SPT20 homolog, SAGA complex component)
- HERC3 (HECT and RLD domain containing E3 ubiquitin protein ligase 3)
- HAGHL (hydroxyacylglutathione hydrolase like)
- RNF149 (ring finger protein 149)
- LHFPL6 (LHFPL tetraspan subfamily member 6)
- ZNF337 (zinc finger protein 337)
- ASF1A (anti-silencing function 1A histone chaperone)
- GLI2 (GLI family zinc finger 2)
- MRPS18B (mitochondrial ribosomal protein S18B)
- GRPEL1 (GrpE like 1, mitochondrial)
- DDX52 (DExD-box helicase 52)
- MAPK14 (mitogen-activated protein kinase 14)
- ITGAE (integrin subunit alpha E)
- AMIGO2 (adhesion molecule with Ig like domain 2)
- FZD2 (frizzled class receptor 2)
- FHOD3 (formin homology 2 domain containing 3)
- ALK (ALK receptor tyrosine kinase)
- MBP (myelin basic protein)
- ZEB1 (zinc finger E-box binding homeobox 1)
- MGST1 (microsomal glutathione S-transferase 1)
- FBXO21 (F-box protein 21)
- HSP90AB1 (heat shock protein 90 alpha family class B member 1)
- UCMA (upper zone of growth plate and cartilage matrix associated)
- CDC14A (cell division cycle 14A)
- ZNF607 (zinc finger protein 607)
- INMT (indolethylamine N-methyltransferase)
- RAB1B (RAB1B, member RAS oncogene family)
- DCAF8 (DDB1 and CUL4 associated factor 8)
- TMEM45A (transmembrane protein 45A)
- RBM17 (RNA binding motif protein 17)
- ZNF699 (zinc finger protein 699)
- SHLD3 (shieldin complex subunit 3)
- GNL2 (G protein nucleolar 2)
- ALKBH7 (alkB homolog 7, RNA demethylase)
- CMTR1 (cap methyltransferase 1)
- PPP2R2B (protein phosphatase 2 regulatory subunit Bbeta)
- ZNF385A (zinc finger protein 385A)
- RBFOX1 (RNA binding fox-1 homolog 1)
- MLF2 (myeloid leukemia factor 2)
- CYP46A1 (cytochrome P450 family 46 subfamily A member 1)
- QRICH2 (glutamine rich 2)

Set: RCOR2
REST corepressor 2.  (NCBI Entrez Gene Database, 283248)
